arachidonyltrifluoromethane-594
Homo sapiens, Enrichr library Old CMAP

Set type: genes differentially expressed after treatment with a drug or compound
Resource: http://www.broadinstitute.org/cmap/

Up-regulated or higher (100):
- ABHD2 (abhydrolase domain containing 2, acylglycerol lipase)
- ACAN (aggrecan)
- ADISSP (adipose secreted signaling protein)
- ADM2 (adrenomedullin 2)
- AGGF1 (angiogenic factor with G-patch and FHA domains 1)
- ALDH5A1 (aldehyde dehydrogenase 5 family member A1)
- ALOX5AP (arachidonate 5-lipoxygenase activating protein)
- APPL1 (adaptor protein, phosphotyrosine interacting with PH domain and leucine zipper 1)
- AQP3 (aquaporin 3 (Gill blood group))
- ATRX (ATRX chromatin remodeler)
- B9D1 (B9 domain containing 1)
- BCLAF1 (BCL2 associated transcription factor 1)
- BMAL1 (basic helix-loop-helix ARNT like 1)
- BRD2 (bromodomain containing 2)
- C9ORF38
- CCR5 (C-C motif chemokine receptor 5)
- CDK5RAP2 (CDK5 regulatory subunit associated protein 2)
- CEACAM5 (CEA cell adhesion molecule 5)
- CER1 (cerberus 1, DAN family BMP antagonist)
- COG5 (component of oligomeric golgi complex 5)
- CYP1A1 (cytochrome P450 family 1 subfamily A member 1)
- DAXX (death domain associated protein)
- DECR2 (2,4-dienoyl-CoA reductase 2)
- EFNB3 (ephrin B3)
- EIF4E (eukaryotic translation initiation factor 4E)
- EPN3 (epsin 3)
- EPRS1 (glutamyl-prolyl-tRNA synthetase 1)
- ERF (ETS2 repressor factor)
- FLJ11292
- FUT6 (fucosyltransferase 6)
- GNAS (GNAS complex locus)
- GPER1 (G protein-coupled estrogen receptor 1)
- HMOX1 (heme oxygenase 1)
- HNRNPR (heterogeneous nuclear ribonucleoprotein R)
- ICA1 (islet cell autoantigen 1)
- IFIT2 (interferon induced protein with tetratricopeptide repeats 2)
- LIG3 (DNA ligase 3)
- LINC00574 (long independently transcribed non-coding RNA 574)
- LINC03124 (long independently transcribed non-coding RNA 3124)
- LSM5 (LSM5 homolog, U6 small nuclear RNA and mRNA degradation associated)
- MAGED2 (MAGE family member D2)
- MALL (mal, T cell differentiation protein like)
- MAPKAPK2 (MAPK activated protein kinase 2)
- MBOAT7 (membrane bound acylglycerophosphatidylinositol O-acyltransferase MBOAT7)
- ME1 (malic enzyme 1)
- MED14 (mediator complex subunit 14)
- MGC5566
- MLLT10 (MLLT10 histone lysine methyltransferase DOT1L cofactor)
- MST1R (macrophage stimulating 1 receptor)
- MTF1 (metal regulatory transcription factor 1)
- MYL4 (myosin light chain 4)
- MYOF (myoferlin)
- NACA (nascent polypeptide associated complex subunit alpha)
- NEBL (nebulette)
- NEU3 (neuraminidase 3)
- NOD1 (nucleotide binding oligomerization domain containing 1)
- NPY (neuropeptide Y)
- NUDT4 (nudix hydrolase 4)
- PCCA (propionyl-CoA carboxylase subunit alpha)
- PDLIM5 (PDZ and LIM domain 5)
- PIP5K1A (phosphatidylinositol-4-phosphate 5-kinase type 1 alpha)
- PISD (phosphatidylserine decarboxylase)
- POMT2 (protein O-mannosyltransferase 2)
- PRB1 (proline rich protein BstNI subfamily 1)
- PRIM2 (DNA primase subunit 2)
- PTGDS (prostaglandin D2 synthase)
- PTP4A1 (protein tyrosine phosphatase 4A1)
- RASIP1 (Ras interacting protein 1)
- RECK (reversion inducing cysteine rich protein with kazal motifs)
- RHOH (ras homolog family member H)
- RNF141 (ring finger protein 141)
- RNF24 (ring finger protein 24)
- RPS2 (ribosomal protein S2)
- RPS6KA4 (ribosomal protein S6 kinase A4)
- RRAS (RAS related)
- RRP12 (ribosomal RNA processing 12 homolog)
- SCD5 (stearoyl-CoA desaturase 5)
- SERBP1 (SERPINE1 mRNA binding protein 1)
- SERINC3 (serine incorporator 3)
- SF3A2 (splicing factor 3a subunit 2)
- SLC7A11 (solute carrier family 7 member 11)
- SLCO2A1 (solute carrier organic anion transporter family member 2A1)
- SLPI (secretory leukocyte peptidase inhibitor)
- SP140L (SP140 like nuclear body protein)
- SRSF7 (serine and arginine rich splicing factor 7)
- STAT3 (signal transducer and activator of transcription 3)
- SYT13 (synaptotagmin 13)
- TEX15 (testis expressed 15, meiosis and synapsis associated)
- TFPI (tissue factor pathway inhibitor)
- TMPRSS5 (transmembrane serine protease 5)
- TNFRSF8 (TNF receptor superfamily member 8)
- TRIB2 (tribbles pseudokinase 2)
- TSPAN32 (tetraspanin 32)
- TVP23B (trans-golgi network vesicle protein 23 homolog B)
- TXNIP (thioredoxin interacting protein)
- UBE2I (ubiquitin conjugating enzyme E2 I)
- WAS (WASP actin nucleation promoting factor)
- ZFP36 (ZFP36 zinc finger CCCH-type)
- ZMYND8 (zinc finger MYND-type containing 8)
- ZNF140 (zinc finger protein 140)

Down-regulated or lower (100):
ACD, ACTC1, ANXA6, APCS, ATP13A2, ATP8B2, BICC1, C1orf159, C1QTNF1, C5, CA11, CACNA1S, CCDC186, CHRM5, CHRNB1, CROT, DEPTOR, DHTKD1, DNAJB2, DRC3, DUSP8, E2F1, ECE2, ECI2, ENO3,
EPHA4, FURIN, GAREM1, GJD2, GLS2, GMIP, GMPPB, GNAI2, GPR27, GTF2I, H4C11, HCFC2, HINFP, IFITM3, INE1, INSIG2, KCNC3, KLF7, KLHL26, KRI1, LOC100272216, LRRC49, LUZP4, LY6G6D, MACROD1,
MAP1S, MAST3, MMP17, MNS1, MSX1, MTARC1, MYO1E, NBAS, NFKBIL1, NRSN2, NUDT2, NUP42, OR7A17, OR7E156P, PADI2, PECR, PGS1, PHKA1, PLEKHA1, POLD4, PRKCE, RAPGEFL1, RLBP1, SCNN1G, SEMA6D,
SLC35E3, SLC5A2, SLC66A3, SLC6A4, SPAG1, STN1, SUN2, SURF2, TEDC2, TFAP4, TMEM8B, TOM1, TRAF2, TRAIP, UBXN6, VAX2, WDR13, WDR41, ZBED2, ZC3H12A, ZNF250, ZNF276, ZNF408, ZNF74, ZNHIT2
